BD-83-UC82_10uM
Homo sapiens, Harmonizome dataset NIBR DRUG-seq U2OS MoA Box Gene Expression Profiles

Dose=10uM, 7-((R)-2-((1S,2S)-2-(benzyloxy)cyclopentylamino)-1-hydroxyethyl)-4-hydroxybenzo[d]thiazol-2(3H)-one, ADRB2 gene stimulator;ADRB2 agonist targeting ADRB1, ADRB2 (Novartis, 11647002)

Link: https://pubchem.ncbi.nlm.nih.gov/compound/11647002
Set type: drug perturbation
Association: gene-drug perturbation associations by differential expression of gene following drug perturbation
Measurement: gene expression by RNA-seq

Increased expression (1):
RPL34
